# Digitoxin_SW 1271

Organism: Homo sapiens
Source: Harmonizome dataset Tahoe Therapeutics Tahoe 100M Perturbation Atlas
Set type: drug perturbation
Association: gene-drug perturbation associations by differential expression of gene following drug perturbation
Measurement: gene expression by RNA-seq

Digitoxin perturbation in SW 1271 cell line (Tahoe Therapeutics)

Increased expression (100):
HSP90B1, LDHA, WAC, RBM39, PKM, JUN, ITCH, ENO1, LOC112694756, UBC, TOP2A, EEF2, PALM2AKAP2, TRIO, HSP90AB1, PRKCA, CTNNA1, CHD1, VIM, SQSTM1, HNRNPU, HIVEP2, DIAPH1, BIRC3, PPP6R3,
TPX2, DSCAM, SPAG9, PICALM, MATR3, TUBB4B, AHNAK, CXCL8, PNISR, HNRNPC, NAP1L1, YWHAE, MACF1, MED13, HNRNPH1, SAMD4A, DST, GBE1, SET, ECT2, HSPA5, SEPTIN2, ARIH1, YWHAZ, CD44,
HNRNPA2B1, PUM2, LOC102724023, P4HA1, CRY1, DYNC1H1, UACA, ASXL1, CALR, FUBP1, PABPC1, RAD23B, MBNL1, ZNF207, DPYD, AKAP13, HERC4, ERBIN, RBM25, ATP13A3, TOP1, ZFAND3, TAS2R14, SLC38A2, TXNIP,
HSPA9, KANSL1, FNDC3B, PARD3, CRIM1, CANX, PTGES3, ATXN2, LCORL, PCBP2, NUP58, EIF4G2, TEAD1, NGLY1, SMAD3, TXNRD1, NUFIP2, IQGAP1, MARK3, APBB2, PPP1R15A, MSN, ERCC6L2, RNF145, NUP98

Decreased expression (100):
- MT2A (metallothionein 2A)
- GAPDH (glyceraldehyde-3-phosphate dehydrogenase)
- FTL (ferritin light chain)
- RPLP1 (ribosomal protein lateral stalk subunit P1)
- RPL19 (ribosomal protein L19)
- RPL35A (ribosomal protein L35a)
- ZC3HAV1 (zinc finger CCCH-type containing, antiviral 1)
- ERO1A (endoplasmic reticulum oxidoreductase 1 alpha)
- RPS11 (ribosomal protein S11)
- POLR2A (RNA polymerase II subunit A)
- PDGFA (platelet derived growth factor subunit A)
- IER3 (immediate early response 3)
- RPS29 (ribosomal protein S29)
- IFIT2 (interferon induced protein with tetratricopeptide repeats 2)
- AKAP9 (A-kinase anchoring protein 9)
- NUCKS1 (nuclear casein kinase and cyclin dependent kinase substrate 1)
- SUPT3H (SPT3 homolog, SAGA and STAGA complex component)
- BASP1 (brain abundant membrane attached signal protein 1)
- PURA (purine rich element binding protein A)
- MT1X (metallothionein 1X)
- TAOK3 (TAO kinase 3)
- EIF5B (eukaryotic translation initiation factor 5B)
- FBXO11 (F-box protein 11)
- FNBP1 (formin binding protein 1)
- BBX (BBX high mobility group box domain containing)
- RORA (RAR related orphan receptor A)
- GPC6 (glypican 6)
- SLC4A7 (solute carrier family 4 member 7)
- ANKRD37 (ankyrin repeat domain 37)
- ARF1 (ARF GTPase 1)
- RPS6 (ribosomal protein S6)
- UBE2E1 (ubiquitin conjugating enzyme E2 E1)
- IFIT3 (interferon induced protein with tetratricopeptide repeats 3)
- APOLD1 (apolipoprotein L domain containing 1)
- ATG12 (autophagy related 12)
- RPS13 (ribosomal protein S13)
- RPS8 (ribosomal protein S8)
- SNX14 (sorting nexin 14)
- MON2 (MON2 regulator of endosome-to-Golgi trafficking)
- HM13 (histocompatibility minor 13)
- LTN1 (listerin E3 ubiquitin protein ligase 1)
- RPL36 (ribosomal protein L36)
- PIAS2 (protein inhibitor of activated STAT 2)
- RERE (arginine-glutamic acid dipeptide repeats)
- RPL11 (ribosomal protein L11)
- ISG15 (ISG15 ubiquitin like modifier)
- SRSF11 (serine and arginine rich splicing factor 11)
- ATP5F1E (ATP synthase F1 subunit epsilon)
- RPS6KC1 (ribosomal protein S6 kinase C1)
- MLF1 (myeloid leukemia factor 1)
- RPS14 (ribosomal protein S14)
- ZC3H13 (zinc finger CCCH-type containing 13)
- TM4SF1 (transmembrane 4 L six family member 1)
- RPS19 (ribosomal protein S19)
- NIN (ninein)
- RPL31 (ribosomal protein L31)
- FTH1 (ferritin heavy chain 1)
- RPL38 (ribosomal protein L38)
- PHF14 (PHD finger protein 14)
- RPL12 (ribosomal protein L12)
- MAP4K5 (mitogen-activated protein kinase kinase kinase kinase 5)
- EGR1 (early growth response 1)
- JAK1 (Janus kinase 1)
- RPS25 (ribosomal protein S25)
- S100A6 (S100 calcium binding protein A6)
- CHCHD2 (coiled-coil-helix-coiled-coil-helix domain containing 2)
- CDK13 (cyclin dependent kinase 13)
- TBC1D32 (TBC1 domain family member 32)
- TBC1D9B (TBC1 domain family member 9B)
- EIF2S2 (eukaryotic translation initiation factor 2 subunit beta)
- ELOF1 (elongation factor 1)
- MMAB (metabolism of cobalamin associated B)
- RARS1 (arginyl-tRNA synthetase 1)
- CMC1 (C-X9-C motif containing 1)
- HLA-B (major histocompatibility complex, class I, B)
- ANAPC5 (anaphase promoting complex subunit 5)
- ZNFX1 (zinc finger NFX1-type containing 1)
- RAN (RAN, member RAS oncogene family)
- PCNX1 (pecanex 1)
- MICU2 (mitochondrial calcium uptake 2)
- UQCRB (ubiquinol-cytochrome c reductase binding protein)
- PCNX2 (pecanex 2)
- MRPL13 (mitochondrial ribosomal protein L13)
- RFX7 (regulatory factor X7)
- PDCD10 (programmed cell death 10)
- MTDH (metadherin)
- HIBCH (3-hydroxyisobutyryl-CoA hydrolase)
- RPL18 (ribosomal protein L18)
- NME2 (NME/NM23 nucleoside diphosphate kinase 2)
- ARL8B (ARF like GTPase 8B)
- WSB1 (WD repeat and SOCS box containing 1)
- RPL37A (ribosomal protein L37a)
- C6orf62 (chromosome 6 open reading frame 62)
- METAP2 (methionyl aminopeptidase 2)
- BBS9 (Bardet-Biedl syndrome 9)
- DHX57 (DExH-box helicase 57)
- CHD6 (chromodomain helicase DNA binding protein 6)
- IRS2 (insulin receptor substrate 2)
- ROBO1 (roundabout guidance receptor 1)
- PLAUR (plasminogen activator, urokinase receptor)
